CPC006 SKLU1 6H-geldanamycin-10.0
Homo sapiens, Enrichr library LINCS L1000 Chem Pert

Set type: genes differentially expressed after treatment with a drug or compound
Resource: https://clue.io/

Up-regulated or higher (90):
- ABAT (4-aminobutyrate aminotransferase)
- ABI2 (abl interactor 2)
- ABR (ABR activator of RhoGEF and GTPase)
- ACKR4 (atypical chemokine receptor 4)
- ACSL5 (acyl-CoA synthetase long chain family member 5)
- AGK (acylglycerol kinase)
- AGPAT5 (1-acylglycerol-3-phosphate O-acyltransferase 5)
- AJAP1 (adherens junctions associated protein 1)
- ANXA7 (annexin A7)
- ARL2BP (ARF like GTPase 2 binding protein)
- ATP11B (ATPase phospholipid transporting 11B (putative))
- BNIP3 (BCL2 interacting protein 3)
- BTF3P11 (basic transcription factor 3 pseudogene 11)
- C5 (complement C5)
- CCHCR1 (coiled-coil alpha-helical rod protein 1)
- CD80 (CD80 molecule)
- CD81 (CD81 molecule)
- CDC14B (cell division cycle 14B)
- CDT1 (chromatin licensing and DNA replication factor 1)
- CHERP (calcium homeostasis endoplasmic reticulum protein)
- CHPT1 (choline phosphotransferase 1)
- CLCN7 (Cl-/H+ antiporter 7)
- COL1A1 (collagen type I alpha 1 chain)
- COPS7B (COP9 signalosome subunit 7B)
- CUL9 (cullin 9)
- CYP2W1 (cytochrome P450 family 2 subfamily W member 1)
- DICER1 (dicer 1, ribonuclease III)
- EDEM1 (ER degradation enhancing alpha-mannosidase like protein 1)
- ENPP1 (ectonucleotide pyrophosphatase/phosphodiesterase 1)
- EPN2 (epsin 2)
- GADD45A (growth arrest and DNA damage inducible alpha)
- GATA1 (GATA binding protein 1)
- GMFB (glia maturation factor beta)
- HBB (hemoglobin subunit beta)
- HNRNPA3 (heterogeneous nuclear ribonucleoprotein A3)
- HSP90B1 (heat shock protein 90 beta family member 1)
- HSPA1L (heat shock protein family A (Hsp70) member 1 like)
- IGFBP1 (insulin like growth factor binding protein 1)
- IGFBP2 (insulin like growth factor binding protein 2)
- IL12A (interleukin 12A)
- IL13RA1 (interleukin 13 receptor subunit alpha 1)
- INF2 (inverted formin 2)
- ING1 (inhibitor of growth family member 1)
- INPP4A (inositol polyphosphate-4-phosphatase type I A)
- ITGB4 (integrin subunit beta 4)
- ITGB5 (integrin subunit beta 5)
- ITIH4 (inter-alpha-trypsin inhibitor heavy chain 4)
- JUN (Jun proto-oncogene, AP-1 transcription factor subunit)
- KDM3A (lysine demethylase 3A)
- KLHL22 (kelch like family member 22)
- KLHL26 (kelch like family member 26)
- KRT5 (keratin 5)
- LMX1B (LIM homeobox transcription factor 1 beta)
- LSM14A (LSM14A mRNA processing body assembly factor)
- MARS1 (methionyl-tRNA synthetase 1)
- MELK (maternal embryonic leucine zipper kinase)
- MNAT1 (MNAT1 component of CDK activating kinase)
- NAV2 (neuron navigator 2)
- NPM1 (nucleophosmin 1)
- NPM3 (nucleophosmin/nucleoplasmin 3)
- NREP (neuronal regeneration related protein)
- PDIA6 (protein disulfide isomerase family A member 6)
- PIGF (phosphatidylinositol glycan anchor biosynthesis class F)
- PLS1 (plastin 1)
- PLSCR2 (phospholipid scramblase 2)
- POLD4 (DNA polymerase delta 4, accessory subunit)
- PPARG (peroxisome proliferator activated receptor gamma)
- PPFIBP2 (PPFIB scaffold protein 2)
- PRKAG2 (protein kinase AMP-activated non-catalytic subunit gamma 2)
- RASGRF1 (Ras protein specific guanine nucleotide releasing factor 1)
- RFPL2 (ret finger protein like 2)
- RFX1 (regulatory factor X1)
- RITA1 (RBPJ interacting and tubulin associated 1)
- RPA2 (replication protein A2)
- SLC26A1 (solute carrier family 26 member 1)
- SLC29A1 (solute carrier family 29 member 1 (Augustine blood group))
- SMG7-AS1 (SMG7 antisense RNA 1)
- SPP1 (secreted phosphoprotein 1)
- SRC (SRC proto-oncogene, non-receptor tyrosine kinase)
- ST18 (ST18 C2H2C-type zinc finger transcription factor)
- STIMATE (STIM activating enhancer)
- TAOK2 (TAO kinase 2)
- TCFL5 (transcription factor like 5)
- TDP2 (tyrosyl-DNA phosphodiesterase 2)
- TJAP1 (tight junction associated protein 1)
- TM4SF1 (transmembrane 4 L six family member 1)
- TMEM109 (transmembrane protein 109)
- TMT1A (thiol methyltransferase 1A)
- UBE3B (ubiquitin protein ligase E3B)
- ZZZ3 (zinc finger ZZ-type containing 3)

Down-regulated or lower (62):
- ABCA5 (ATP binding cassette subfamily A member 5)
- ABCA6 (ATP binding cassette subfamily A member 6)
- ACAD8 (acyl-CoA dehydrogenase family member 8)
- ADAM28 (ADAM metallopeptidase domain 28)
- AGL (amylo-alpha-1,6-glucosidase and 4-alpha-glucanotransferase)
- AKAP8 (A-kinase anchoring protein 8)
- AKAP9 (A-kinase anchoring protein 9)
- AKR1C1 (aldo-keto reductase family 1 member C1)
- AKR7A3 (aldo-keto reductase family 7 member A3)
- ALDOB (aldolase, fructose-bisphosphate B)
- AMDHD2 (amidohydrolase domain containing 2)
- APOBR (apolipoprotein B receptor)
- APOE (apolipoprotein E)
- ARFGEF1 (ARF guanine nucleotide exchange factor 1)
- ARHGAP15 (Rho GTPase activating protein 15)
- ARHGAP22 (Rho GTPase activating protein 22)
- ARID5B (AT-rich interaction domain 5B)
- ARTN (artemin)
- ATF7IP (activating transcription factor 7 interacting protein)
- ATIC (5-aminoimidazole-4-carboxamide ribonucleotide formyltransferase/IMP cyclohydrolase)
- ATP9A (ATPase phospholipid transporting 9A)
- BABAM2 (BRISC and BRCA1 A complex member 2)
- BBX (BBX high mobility group box domain containing)
- BCAT1 (branched chain amino acid transaminase 1)
- BCL2L10 (BCL2 like 10)
- BCLAF1 (BCL2 associated transcription factor 1)
- BET1 (Bet1 golgi vesicular membrane trafficking protein)
- CAPNS1 (calpain small subunit 1)
- CARMIL1 (capping protein regulator and myosin 1 linker 1)
- CAT (catalase)
- CAV2 (caveolin 2)
- CD55 (CD55 molecule (Cromer blood group))
- CDK7 (cyclin dependent kinase 7)
- CELSR3 (cadherin EGF LAG seven-pass G-type receptor 3)
- CIB2 (calcium and integrin binding family member 2)
- COX5A (cytochrome c oxidase subunit 5A)
- DNTTIP2 (deoxynucleotidyltransferase terminal interacting protein 2)
- DSN1 (DSN1 component of MIS12 kinetochore complex)
- EPHA3 (EPH receptor A3)
- FGA (fibrinogen alpha chain)
- FMO2 (flavin containing dimethylaniline monoxygenase 2)
- FOXG1 (forkhead box G1)
- FUT6 (fucosyltransferase 6)
- FXYD5 (FXYD domain containing ion transport regulator 5)
- GLP1R (glucagon like peptide 1 receptor)
- GRIN1 (glutamate ionotropic receptor NMDA type subunit 1)
- HESX1 (HESX homeobox 1)
- KAT8 (lysine acetyltransferase 8)
- LDOC1 (LDOC1 regulator of NFKB signaling)
- OR1D2 (olfactory receptor family 1 subfamily D member 2)
- PPP6R1 (protein phosphatase 6 regulatory subunit 1)
- RAB11B (RAB11B, member RAS oncogene family)
- RAI14 (retinoic acid induced 14)
- RUVBL1 (RuvB like AAA ATPase 1)
- STX1A (syntaxin 1A)
- TRAM2 (translocation associated membrane protein 2)
- TTBK2 (tau tubulin kinase 2)
- UTP25 (UTP25 small subunit processome component)
- ZNF862 (zinc finger protein 862)
- ZNHIT2 (zinc finger HIT-type containing 2)
- ZXDB (zinc finger X-linked duplicated B)
- ZXDC (ZXD family zinc finger C)
